TMEM134
Homo sapiens, CM4AI KOLF21J CRISPRi Gene Perturbation Atlas, Harmonizome

Up-regulated genes (298):
AANAT, ACO2, ACP7, ADGRA1, ADGRG1, ADM2, ADRM1, AGMAT, AKNAD1, AMIGO3, ANXA8, AP5S1, APOB, APOBR, ARL5C, ARSH, ASB17, ASB4, ASCL3, ASGR2, ATG7, ATOH7, AZGP1, BEST1, BICDL1,
BTNL2, C11orf96, C1orf105, C1orf210, C1QL2, C2orf80, C9orf50, CATSPERH, CCDC154, CCDC190, CCDC198, CCL15, CCPG1, CDCA8, CEACAM8, CER1, CFAP65, CFHR3, CGB7, CHST5, CILK1, CLEC20A, CLIP2, CLPS, CNIH3,
CNOT1, COX7B2, CPA3, CPB1, CPNE5, CREB3L2, CRLF2, CRTAM, CSNK2A3, CWC27, DAPL1, DDX4, DDX41, DENND1A, DHRS7C, DNAJB13, DNAJC18, DOK2, DQX1, DSPP, EFCC1, EMX2, EOMES, ERAS, F7,
FAM110D, FAM167A, FAM209A, FAM240C, FAM3D, FAM9B, FBXL22, FCMR, FGF7, FLAD1, FNDC1, FOLR1, FUT3, GABRG1, GATA3, GATA5, GBX2, GDF9, GEMIN4, GEN1, GOLGA4, GOLGA8R, GPAT2, GPD1, GPR20,
GPR22, GPR26, GPR35, GPRC5D, GRB7, H2BC12L, H2BW2, HDHD5, HECTD2, HEXA, HGD, ICAM2, IER5L, IGSF10, IL11, IL16, IL26, IL37, IL40, INCENP, INHBC, INSM1, ISM2, IZUMO1, KCNG3,
KCNH3, KCNT2, KLHL5, KLK15, KRT15, KTI12, LAMB4, LAMP3, LDB3, LDHAL6B, LDHC, LGALS2, LHX6, LIAS, LOC114841035, LOC124901449, LOC124904411, LRIG1, LRRC10B, LRRC31, LRRC32, LRRC38, LRRC53, LRRC61, LRRC74A,
LRRN4, LRTM3, LTC4S, LYZL6, MAGED4, MAP3K7, MAP6, MAP7D2, MAPK15, METTL18, MIIP, MMADHC, MMS22L, MNT, MNX1, MORC1, MOV10L1, MS4A4E, MS4A6E, MSTO1, MUSK, MYEOV, MYO16, MYO7A, MYOZ1,
NCF1, NDUFAB1, NECTIN4, NEURL1B, NISCH, NLRP14, NMUR1, NPSR1, NRN1, OCSTAMP, OR13A1, OR2D2, OR2L5, OTC, P2RY13, PAG1, PARP14, PAX7, PAX9, PCDHA2, PCDHB7, PDCD5, PDGFRB, PEAR1, PIP,
PLCB3, PMCH, PPM1F, PPP1R11, PPP4R4, PRDX3, PRR22, PRR23A, PRSS54, PTGS2, RAB36, RAB40AL, RAB7B, RASL11B, RBIS, RBM42, RCAN2, REST, RFPL3, RGS9BP, RNF148, ROS1, RRAD, RS1, RSPH10B2,
S100B, SCG2, SELENOP, SERF1B, SERPINA10, SIM2, SIX2, SIX3, SLAMF7, SLC15A5, SLC24A3, SLC25A45, SLC39A11, SLC9A2, SLCO1C1, SMCO3, SMIM23, SMUG1, SOX13, SOX18, SPACA5, SPATS1, SPDYC, SPDYE13, SPMIP11,
ST6GALNAC1, STPG1, STUM, SULT1A4, TBX1, TBX15, TF, TGM1, THSD8, TIGIT, TLK1, TM7SF3, TMEFF2, TMEM156, TMEM176A, TMEM191B, TMEM238L, TMEM52B, TMIGD1, TMPRSS12, TMPRSS15, TNS4, TPBGL, TPH1, TREX2,
TTC16, TTC36, TYW1B, UBA1, UBE2U, UBXN1, UFSP1, UNC45B, UPK3B, VKORC1, VSTM1, VWA5B2, WDFY4, WDR64, WNT8B, ZDHHC18, ZFHX4, ZNF154, ZNF287, ZNF324B, ZNF467, ZNF660, ZSWIM2
